Organism: Homo sapiens
Source: Harmonizome dataset LINCS L1000 CMAP Signatures of Differentially Expressed Genes for Small Molecules
Set type: small molecule perturbation
Association: gene-small molecule associations by differential expression of gene following small molecule perturbation
Measurement: gene expression by L1000 assay

Increased expression (56):
- CYP1B1 (cytochrome P450 family 1 subfamily B member 1)
- TNFAIP3 (TNF alpha induced protein 3)
- NR4A2 (nuclear receptor subfamily 4 group A member 2)
- SIK1 (salt inducible kinase 1)
- KLF6 (KLF transcription factor 6)
- GMDS (GDP-mannose 4,6-dehydratase)
- DUSP5 (dual specificity phosphatase 5)
- CCN2 (cellular communication network factor 2)
- VCAM1 (vascular cell adhesion molecule 1)
- WWP1 (WW domain containing E3 ubiquitin protein ligase 1)
- H2BC8 (H2B clustered histone 8)
- EGR3 (early growth response 3)
- KLF4 (KLF transcription factor 4)
- CAPG (capping actin protein, gelsolin like)
- NR4A1 (nuclear receptor subfamily 4 group A member 1)
- SRGN (serglycin)
- H2BC5 (H2B clustered histone 5)
- GADD45B (growth arrest and DNA damage inducible beta)
- PLAU (plasminogen activator, urokinase)
- JUNB (JunB proto-oncogene, AP-1 transcription factor subunit)
- SH3YL1 (SH3 and SYLF domain containing 1)
- HBB (hemoglobin subunit beta)
- COL9A3 (collagen type IX alpha 3 chain)
- BAG3 (BAG cochaperone 3)
- CTH (cystathionine gamma-lyase)
- HMOX1 (heme oxygenase 1)
- EGR1 (early growth response 1)
- PPP1R15A (protein phosphatase 1 regulatory subunit 15A)
- TNFSF10 (TNF superfamily member 10)
- HBEGF (heparin binding EGF like growth factor)
- CXCL3 (C-X-C motif chemokine ligand 3)
- ALDH6A1 (aldehyde dehydrogenase 6 family member A1)
- DHRS2 (dehydrogenase/reductase 2)
- TSPAN8 (tetraspanin 8)
- DNAJB1 (DnaJ heat shock protein family (Hsp40) member B1)
- BTG2 (BTG anti-proliferation factor 2)
- HSPA6 (heat shock protein family A (Hsp70) member 6)
- BHLHE40 (basic helix-loop-helix family member e40)
- SERPINE1 (serpin family E member 1)
- GPRASP1 (G protein-coupled receptor associated sorting protein 1)
- MAFF (MAF bZIP transcription factor F)
- MT1F (metallothionein 1F)
- IL7R (interleukin 7 receptor)
- DUSP2 (dual specificity phosphatase 2)
- S100A10 (S100 calcium binding protein A10)
- 1060P11.3
- FOS (Fos proto-oncogene, AP-1 transcription factor subunit)
- EGR2 (early growth response 2)
- CXCL8 (C-X-C motif chemokine ligand 8)
- RELB (RELB proto-oncogene, NF-kB subunit)
- ECHDC2 (enoyl-CoA hydratase domain containing 2)
- CDKN1C (cyclin dependent kinase inhibitor 1C)
- CXCL2 (C-X-C motif chemokine ligand 2)
- PTGDS (prostaglandin D2 synthase)
- CYP4B1 (cytochrome P450 family 4 subfamily B member 1)
- ST3GAL5 (ST3 beta-galactoside alpha-2,3-sialyltransferase 5)

Decreased expression (33):
SOX4, CDC25A, ABCC4, SDC2, SCGB2A1, VCAN, MARCKS, RRAS2, TFAP2A, CDCA4, SKP2, APMAP, MFAP5, MAP7, PEG10, ASPH, DUSP6, NUP50, USP22, POLR2L, IGFBP5, TMEM70, FHL1, GPX1, B4GALT5,
SOX9, HEY1, GUCY1A1, FARP1, CDC20, ASRGL1, SCGB1D2, CKAP4

Gene set: BRD-K15563106_-666_SW620_6.0_h_177.6_um
